# Genes Down-Regulated In Influence Of Spt4 Deletion On Expression In Yeasts (Biological Repeat 1) GSE33497

Organism: Homo sapiens
Source: Enrichr library HDSigDB Human 2021
Set type: gene signatures collected for Huntington's disease research
Resource: https://www.hdinhd.org/

Genes (222):
SIRT1, CORO2A, EIF1B, RPL9, HK1, CORO1C, PGM1, TRIT1, PRPF31, GTF2F2, AP2A2, ZCCHC13, CHPT1, RACK1, RPL3L, PFDN4, CYB5R1, EIF4A1, DHRSX, PGM5, DHX16, NUP155, LETM2, GNAI2, EMC1,
AGPAT2, MRPL17, TOMM40L, RHOC, H2AC8, CDC73, RPEL1, ARFGEF1, NMT2, RPS21, RPS14, SLC29A4, XPNPEP1, SLC29A2, RPE, RPS27A, XRN2, RPL37AP8, TPT1, TAF12, H2AC4, ALAD, STXBP3, IMPA1, KDELR1,
TCP1, EIF2S1, H2AJ, GOLPH3L, NCBP1, STX3, SEC14L5, FKBP2, PUDP, CLPX, RPS29, NMT1, RPLP2, RBM19, DUT, NAA15, SLC25A15, GOLPH3, VAPB, EPRS1, RABAC1, RPL37A, TUFM, SCFD1, EXOSC1,
RPL36AL, CLCN5, AP3B2, TNPO1, CCDC47, NAA16, SLC66A1, CNOT6, ABT1, RPL32, CEPT1, CHD2, EMC2, STXBP1, GNA15, CHD1, TPT1P8, SMARCA1, ATP2B2, ALG8, RPL29, SLC29A3, HTATSF1, RHOB, TNPO2,
RPLP1, SRP68, SQLE, LIAS, EIF1, ZMPSTE24, NXF3, CLCN3, TOMM70, RPL35A, TOMM40, SLC29A1, PPP3R1, SPTLC1, RPS10, EIF2D, RPL27, TOP1MT, PSMD6, RDH12, YWHAE, EXOSC5, GCK, RPL36A, POR,
GNAL, NUTF2, H2AC21, COPZ1, PDCD5, PEPD, SMARCA5, DIS3, LCLAT1, GLUD2, CTH, IPO9, PPP3R2, COPZ2, STX4, CTU2, TMED9, RPL34, ATP2B4, METAP2, AGPAT1, PCNA, GAPDH, LPGAT1, HEATR5B,
LIPT2, EEF1A2, TMED10, DDX55, SMC6, GLUD1, RPL37, AP3B1, AP2A1, GNA11, COPB2, IMPACT, RHOA, GNAO1, AIMP1, SIL1, AP1G2, CORO1A, ARFGEF2, SRP72, IMPA2, MRPS9, ZPR1, GTF2H3, SELENOI,
GNAQ, H2AC20, TMED4, SEC14L2, STXBP2, AP1G1, NAA25, XPNPEP2, GNA14, STX1A, TMF1, CSNK2B, ABCB10, STX2, ATP6V1H, CNBP, TIA1, MPST, LETM1, POMT2, TOP1, NAF1, ARCN1, ABCF3, THUMPD1,
HDAC1, NXF1, NOB1, KDELR2, D2HGDH, ORC2, SEC23A, DPAGT1, GCN1, VAPA, CSTF3, GNA13, KDELR3, STX1B, CORO6, TST, GAPDHS, SEC23B, CNOT6L, RPL3, GNA12, RPL6

Study: GSE33497
